6hr galactosamine (part 1 of 2)
Rattus norvegicus, Enrichr library TG GATES 2020

Set type: genes differentially expressed in rat or human cells and tissues after a compound
Resource: https://toxico.nibiohn.go.jp/english/

Genes (3469):
2510039O18Rikl, 2610008E11Rikl, A3galt2, Aacs, Aar2, Aasdhppt, Aatf, Abca1, Abcb10, Abcb1a, Abcc2, Abcc5, Abcc9, Abcd3, Abcf3, Abcg1, Abhd13, Abhd14a, Abhd6, Abi3bp, Abitram, Ablim3, Abracl, Abraxas1, Abraxas2,
Abt1, Abtb1, Abtb3, Acaca, Acbd3, Acd, Acer2, Acer3, Ackr3, Acot1, Acot7, Acot9, Acsm3, Actc1, Actg1, Actmap, Actr2-ps1, Actr8, Acvr1, Acvr2a, Acvrl1, Acyp1, Acyp2, Adam10, Adam11,
Adam15, Adam19, Adamts12, Adamts4, Adamtsl4, Adap1, Adap2, Adar, Adarb1, Adck1, Adck2, Adcy4, Adgrb1, Adgre1, Adgre5, Adgrg1, Adgrg6, Adgrl2, Adgrl4, Adh7, Adm, Adnp, Adnp2, Adora2a, Adprm,
Aebp2, Aen, Afap1l2, Aff1, Aff4, Afg2a, Afg2b, Afmid, Afp, Aftph, Agap1, Agfg2, Aggf1, Agpat4, Agpat5, Agtpbp1, Ahctf1, Ahnak, AI837181, Aida, Aif1, Aifm2, Aig1, Aimp1, Aimp2,
Akap1, Akap11, Akap13, Akap17a, Akap8l, Akap9, Akirin2, Akr1b15, Akr1c3, Akr1c8, Akr1d1, Alas1, Aldh1a2, Aldh1a3, Aldh3a2, ALDR5, Alg11, Alg14, Alg2, Alkbh1, Alkbh2, Alkbh5, Alpl, Amacr, Ambra1,
AMD2, Amigo2, Ammecr1l, Amot, Amotl1, Ampd3, Anapc10, Anapc15, Anapc2, Angptl4, Ankh, Ankhd1, Ankib1, Ankmy2, Ankrd11, Ankrd13c, Ankrd17, Ankrd24, Ankrd37, Ankrd44, Ankrd49, Ankrd52, Anks1a, Anks4b, Ankzf1,
Anxa1, Anxa2, Anxa4, Aoc1, Aopep, Ap1g1, Ap1s2, Ap3b1, Ap3b2, Ap4b1, Ap4s1, Ap5b1, Apba3, Apbb1ip, Apbb2, Apex2, Apip, Aplp1, Apoa5, Apol11a, APOO-PS, Appbp2, Appl2, Aqp5, Arap2,
Arb2a, Arcn1, Arel1, Arf6, Arfgap1, Arfgap2, Arfgap3, Arfgef1, Arfip1, Por, Arhgap11a, Arhgap12, Arhgap18, Arhgap21, Arhgap22, Arhgap24, Arhgap26, Arhgap30, Arhgap32, Arhgap35, Arhgap39, Arhgap6, Arhgap9, Arhgef10l, Arhgef18,
Arhgef19, Arhgef26, Arid1a, Arid1b, Arid2, Arid4a, Arid4b, Arid5a, Arid5b, Arih1, Arih2, Arl14ep, Arl15, Arl2, Arl4a, Arl8b, Armc1, Arnt, Arpc4, Arrdc3, Arsl, Art1, Art3, Art4, Asah2,
Asb1, Asb6, Asb8, Asf1a, Ash1l, Ash2l, Asic1, Asl, Asxl1, Asxl2, Tat, Ate1, Atf4, Atf6b, Atf7ip, Atg101, Atg14, Atg16l1, Atg5, Atl2, Atl3, Atmin, Atosa, Atp10d, Atp11c,
Atp1b3, Atp2a2, Atp6ap2, Atp6v0a1, Atp6v0a2, Atp6v1h, Atp8b2, Atp8b4, Atp9b, Atxn1l, Atxn2, Atxn7, Aurkb, Avl9, Avp, Avpr1a, Awat1, Axin1, Axin2, AY036118, Azin2, B3galnt1, B3galt4, B3galt6, B3gnt2,
B4galt6, Baat, Bag1, Bag2, Bag3, Bag4, Bag5, Bahd1, Baiap2, Baiap2l1, Bak1, Barhl2, Basp1, Batf, Batf2, Baz1a, Baz1b, Bbc3, Bbs2, Bbs9, Bcar1, Bcar3, Bcas3, Bcat1, Bcdin3d,
Bche, Bckdk, BCL2A1A, Bcl2l11, Bcl2l12, Bcl3, Bcl6b, Bcor, Bean1, Bend3, Bet1l, Bfar, Bicral, Birc2, Birc5, Bkgd, Blcap, Bloc1s4, Bloc1s5, Bltp1, Blzf1, Bmal1, Bmf, Bmpr1a, Bms1,
Bod1, Bok, Bola1, Bola3, Bptf, Brat1, Brd1, Brd10, Brd3, Brd4, Brd8, Brd9, Brf2, Brix1, Brpf3, Brwd1, Brwd3, Btaf1, Btbd2, Btbd3, Btbd6, Btg1, Btrc, Bub1, Bub3,
Bud13, Bzw2, C10h1orf35, C10h5orf15, C11h21orf91, C13h1orf115, C13h1orf53, C15h14orf119, C15h14orf93, C17h7orf25, C18h18orf54, C19h19orf53, C19h1orf198, C1h11orf24, C1h16orf54, C1h19orf12, C1h19orf33, C1h6orf120, C1h9orf40, C1qtnf1, C2cd2l, C2h1orf52, C2h4orf33, C2h5orf22, C4h2orf68,
C5ar1, C5h1orf174, C5h1orf210, C5h8orf34, C5l1, C6ORF47, C7h19orf25, C9h2orf69, Ca11, Ca2, Caap1, Cab39, Cables1, Cactin, Cacul1, Cacybp, Cadm1, Calhm6, Calm1, Calml4, Camk2d, Camk2n1, Camlg, Camsap1, Camsap2,
Camsap3, Camta1, Cand1, Cant1, Capg, Caprin1, Caprin2, Card10, Carhsp1, Carm1, Cars1, Casp1, Casp2, Casp6, Casp9, Casz1, CAT4, Cbfa2t2, Cbfa2t3, Cbll1, Cbx1, Cbx2, Cbx8, Cby1, Cc2d1a,
Ccdc107, Ccdc117, Ccdc12, Ccdc124, Ccdc125, Ccdc127, Ccdc149, Ccdc17, Ccdc186, Ccdc22, Ccdc28a, Ccdc43, Ccdc51, Ccdc59, Ccdc6, Ccdc62, Ccdc66, Ccdc71, Ccdc91, Ccdc97, Ccl17, Ccl19, Ccl22, Ccl24, Ccl26,
Ccl3, Ccl4, Ccl7, Ccnb1, Ccnd1, Ccnd2, Ccng1, Ccnh, Ccnl2, Ccno, Ccnq, Ccnyl1, Ccr1, Ccr2, Ccr5, Ccrl2, Cct8, Cd163, Cd180, Cd24, CD244A, Cd276, Cd300c2, Cd320, Cd37,
Cd38, Cd40lg, Cd44, Cd48, Cd53, Cd5l, Cd68, Cd69, Cd82, Cd83, Cd86, Cd93, Cdc27, Cdc40, Cdc42bpb, Cdc42ep1, Cdc42ep2, Cdc42ep4, Cdc5l, Cdca3, Cdh11, Cdip1, Cdk11b, Cdk12, Cdk13,
Cdk7, Cdk9, Cdkl4, Cdkl5, Cdkn1b, Cdkn2aip, Cdpf1, Cdt1, Cdyl, Cebpb, Cebpd, Cebpg, Cebpz, Cenpk, Cenpl, Cenpn, Cenpv, Cenpw, Cep104, Cep152, Cep164, Cep170, Cep250, Cep57, Cep68,
Cep70, Cep95, Cert1, Ces1d, Cfap20, Cfap298, Cfap36, Cfap90, Cfl2, Cflar, Cggbp1, Cgn, Cgnl1, Cgrrf1, Ch25h, Champ1, Chchd7, Chd1, Chd2, Chd6, Chd7, Chd8, Chd9, Chdh, Chek2,
Chi3l1, Chic1, Chka, Ckb, Chlsn, Chmp1a, Chmp1b, Chmp2a, Chn2, Chordc1, Chpf2, Chpt1, Chrd, Chst12, Chsy1, Chtf8, Ciao1, Ciapin1, Cidea, Cidec, Ciita, Cilk1, Cimap1b, Cinp, Cipc,
Cirsr, Cisd2, Cited2, Clasp1, Clca2, Clcn3, Clcn6, Cldn10, Cldn12, Cldn14, Cldn25, Cldn3, Cldn7, Clec10a, Clec12a, Clec4a3, Clec7a, Clic1, Clint1, Clip2, Clk3, Clk4, Cln8, Colq, Cmip,
Cmklr1, Cmpk2, Cmss1, Cmtm6, Cmtm7, Cmtm8, Cmtr1, Cndp2, Cnksr3, Cnn2, Cnnm3, Cnot11, Cnot12, Cnot2, Cnot4, Cnot6l, Cnot9, Coa4, Coa7, Cobl, Cobll1, Cog1, Cog3, Cog5, Cog8,
Coil, Col13a1, Col4a1, Col5a1, Col5a2, Col5a3, Col6a3, Colgalt1, Commd2, Cops8, Coq10a, Coq10b, Coq5, Coro1a, Coro2a, Cotl1, Cox7a1, Coxfa4l3, Cpd, Cped1, Cpped1, Cpsf2, Cpsf3, Cpt1a, Cpt2,
Cptp, Cramp1, Crbn, Crebbp, Crebl2, Crebrf, Creld2, Crem, Crim1, Crip1, Crispld2, Crlf2, Crnkl1, Crot, Cry1, Cry2, Crybg2, Cryl1, Crym, Cryz, Cryzl1, Csf1, Csf2, Csf2ra, Csf2rb,
Csf3r, Csk, Csnk1a1, Csnk1d, Csnk1g3, Csrp1, Cst7, Cstf1, Cstf2t, Ctbp1, Ctbp2, Ctcf, Ctdp1, Ctdsp2, Ctdspl, Ctdspl2, Ctnnbl1, Ctr9, Ctsz, Cttnbp2nl, Cuedc2, Cul1, Cul3, Cux1, Cwc22,
Cwc27, Cx3cl1, Cxcl1, Cxcl10, Cxcl16, Cxcl3, Cxhxorf38, Cxxc1, Cxxc5, Cyb561, Cyb5b, Cyba, Cybb, Cyfip2, Cygb, Cyp1b1, Cyp2d4, Cyp2j4, Cyp4a3, Cyp7a1, Cyp7b1, Cyth1, Cyth2, Czib, Daam1,
Dab1, Dab2ip, Dact2, Dapk1, Dapk3, Dapp1, Dars2, Dbp, Dbr1, Dcaf13, Dcaf4, Dcaf5, Dcaf7, Dck, Dclre1b, Dctn1, Dctn5, Ddhd2, Ddi2, Ddr2, Ddx10, Ddx17, Ddx19b, Ddx20, Ddx27,
Ddx28, Ddx39a, Ddx5, Ddx52, Ddx59, Ddx6, Decr2, Dedd, Dedd2, DENN2B, Dennd10, Dennd1b, Dennd4b, Depdc5, Depdc7, Deptor, Desi2, Dffa, Dgkh, Dhrs1, Dhx32, Dhx38, Dhx58, Dhx8, Dicer1,
Dido1, Dipk1a, Dixdc1, Dlg1, Dlg3, Dmap1, Dnaja1, Dnaja2, Dnaja3, Dnajb1, Dnajb14, Dnajb9, Dnajc12, Dnajc13, Dnajc22, Dnase1l1, Dnmbp, Dnmt1, Dnttip1, Dock10, Dock5, Dohh, Dok2, Dolk, Dpcd,
Dph3, Dpp8, Dpp9, Dram1, Dsc2, Dspp, Dstyk, Dtd2, Dtnbp1, Dtwd1, Dtwd2, Dtx3l, Dtx4, Dtymk, Dusp2, Dusp7, Dut, Dvl1, Dym, DYNLT1A, Dyrk1a, Dyrk2, Eapp, Eci1, Eci3,
Ecpas, Ecrg4, Ecscr, Ect2, Edc3, Edc4, Edem1, Edn1, Ednrb, Edrf1, Eea1, Eed, Eef1g, Eefsec, Eeig2, Eepd1, Efcab7, Efemp2, Efna1, Egfl7, Egln2, Egr2, Ehbp1, Ehbp1l1, Ehd2,
Ehd4, Ehmt1, Eid2, Eif1a, Eif1b, Eif2ak3, Eif2b1, Eif2b4, Eif3a, Eif3c, Eif3d, Eif4e3, Eif4ebp3, Eif5b, Elf1, Elf2, Elmo3, Elovl6, Elp1, Elp2, Elp6, Emc1, Emilin1, Emilin2, Eml2,
Emp2, Emp3, Enox2, Eola1, Ep300, Ep400, Epb41l5, Epc1, Epc2, Epha2, Epm2aip1, Eppk1, Eprs1, Eps8, Eps8l2, Erbin, Erc1, Ercc1, Ercc3, Ercc5, Ercc6, Ergic1, Eri2, Errfi1, Esam,
Esf1, Esrrg, Ess2, Etaa1, Etfbkmt, Etl4, Ets2, Eva1a, Evi5, Exoc2, Exoc3, Exoc3l4, Exoc5, Exoc8, Exosc10, Exosc3, Exosc4, Exosc5, Exosc7, Exph5, Ext1, Extl1, Extl2, Extl3, Ezr,
F2r, F8a1, Fabp2, Fabp4, Fadd, Faf1, Faf2, Fahd1, Fam107b, Fam110b, Fam110c, Fam114a2, Fam117b, Fam120b, Fam120c, Fam13a, Fam149a, Fam171a1, Fam184a, Fam193a, Fam193b, Fam20c, Fam216a, Fam220a, Fam222b,
Fam32a, Fam43a, Fam53a, Fam53c, Fam76a, Fam98a, Fam98b-ps1, Farp1, Fasn, Fastkd3, Fastkd5, Fat1, Fblim1, Fbrsl1, Fbxl12, Fbxl14, Fbxl17l1, Fbxl20, Fbxl3, Fbxo11, Fbxo17, Fbxo21, Fbxo22, Fbxo27, Fbxo28,
Fbxo30, Fbxo33, Fbxo34, Fbxo38, Fbxo45, Fbxo46, Fbxo5, Fbxw7, Fcer1g, Fcgr1a, Fcgr3a, Fchsd1, Fchsd2, Fcnb, Fdft1, Fdxacb1, Fem1a, Fem1b, Fem1c, Fen1, Fer1l5, Fermt3, Fez1, Fez2, Fgf1,
Fgf21, Fgf4, Fgfr2, Fgl2, Fgr, Fhip2a, Fhit, Fhl2, Fig4, Filip1l, Fip1l1, Fitm2, Fiz1, Fjx1, Fkbp15, Fkbpl, Fkrp, Flad1, Flcn, Flii, Flna, Flrt3, Flvcr2, Fmnl1, Fmnl2,
Fmo3, Fmo4, Fmo5, Fn3k, Fnbp4, Fndc3a, Fnip1, Fnip2, Pfas, Foxa1, Foxa3, Foxk2, Foxn2, Foxn3, Foxo1, Foxo3, Foxp1, Foxred1, Fpgs, Fpgt, Fra10ac1, Frat2, Frey1, Frg1, Frmd8,
Frs2, Fsaf1, Fscn1, Fsd1l, Fto, Ftsj1, Fxyd1, Fxyd5, Fxyd7, Fyb1, Fzd1, Fzr1, G0s2, G3bp2, Gabpb1, Gadl1, Gale, Galm, Galnt4, Gapvd1, Gar1, Gas6, Gata6, Gatad2a, Gatad2b,
Gbf1, Gbp2, Gbp7, Gca, Gcc2, Gck, Gcnt4, Gdap2, Gdf11, Gemin4, Gemin5, Gemin6, Gemin7, Get4, Gfpt2, Gga3, Ggnbp1, Ggnbp2, Ggt1, Ggt5, Ggta1, Gigyf2, Gimap1, Gimap4, Gimap5,
Gin1, Gipc3, Gja4, Gja5, Gjd3, Gkap1, Glcci1, Glce, Glipr1, Glis1, Glis2, Glrx, Gls, Glyctk, Glyr1, GM20517, GM28035, GM7935, GM9833, Gmeb2, Gmfg, Gmps, Gnas, Gnb1, Gne,
Gng12, Gng2, Gng7, Gngt2, Gnl2, Gnl3, Gnl3l, Golga5, Golgb1, Golph3l, Golt1a, Gopc, Gorasp1, Gpank1, Gpat4, Gpatch1, Gpatch8, Gphn, Gpn2, Gpnmb, Gpr137b, Gpr146, Gpr155, Gpr4, Gpr68,
Gpr84, Gprasp1, Gprc5c, Gps2, Gramd1b, Gramd2b, Gramd4, Grb14, Grb7, Grem1, Grem2, Gria3, Grik4, Grpel2, Grtp1, Gsk3b, Gskip, Gsr, Gstm3, Gstm7, Gstt1, Gtf2b, Gtf2e2, Gtf2h2, Gtf2h4,
Gtf2i, Gtf3c4, Gtpbp10, Gtpbp4, Gucd1, Gucy1b2, Gypc, Gys2, Gzf1, Gzmm, H1f0, H2-KE6, H2AW, H2ax, H6pd, Hacd1, Hacl1, Hapstr1, Harbi1, Hat1, Hbegf, Hbp1, Hccs, Hck, Hcls1,
Hcst, Hdac6, Hdgfl2, Hdhd3, Hdip1, Heatr4, Heatr5b, Heatr6, Hebp1, Heca, Hectd1, Hectd3, Hectd4, Helb, Helq, Helz, Herc1, Herc2, Herc3, Herc4, Herc6, Herpud1, Herpud2, Hes1, Hes6,
Hexim1, Hexim2, Hgs, Hhex, Hip1, Hirip3, Hivep2, Hjv, Hk1, Hk2, Hlcs, Hltf, Hlx, Hmbs, Hmces, Hmg20a, Hmgcr, Hmgcs1, Hmmr, Hmox1, Hmox2, Hnf1a, Hnf1b, Hnf4a, Hnrnpa2b1,
Hnrnpa3, Hnrnpf, Hnrnpm, Hnrnpu, Homer1, Hook3, Hopx, Hp1bp3, Hpcal1, Hps4, Hps6, Hpse, Hrk, Hs3st1, Hsbp1, Hsd11b2, Hsd17b2, Hsdl1, Hsf2, Hspa4l, Hspa5, Hspb8, Htatip2, Htatsf1, Hyal2,
Hycc2, Hykk, Hyls1, Hyou1, Ibtk, Icam1, Ice1, Icoslg, Id1, Id2, Id4, Idua, IFI211, Ifi35, Ifi44, Ifi44l, Ifit2, Ifit3, Ifnar1, Ifnar2, Ifngr1, Ifrd1, Ift25, Ift46, Ift54,
Ift70b, Ift81, Iftap, Igf1r, Igf2bp1, Igf2bp3, Igfbp1, Ighmbp2, Igip, Igsf10, Igsf11, Igsf6, Ikzf5, Il10ra, Il18, Il1a, Il1b, Il1r1, Il1r2, Il2rg, Il33, Il34, Il3ra, Il6, Il6r,
Imp3, Impact, INF2Q, Ing1, Ing2, Ing3, Inhbb, Inhbe, Inip, Ino80, Ino80b, Insig1, Insr, Ints12, Ints13, Ints4, Ints5, Ints6, Ip6k1, Ip6k2, Ipmk, Ipo11, Ipo13, Ipo8, Ipo9,
Ipp, Iqgap1, Iqsec1, Irag1, Irak1bp1, Irf1, Irf2, Irf2bp1, Irf2bp2, Irf3, Irf5, Irf6, Irf9, Irgm2, Irgq, Irs1, Irs2, Irx1, Irx3, Isg15, Isg20, Itga2b, Itgal, Itgav, Itgax,
Itgb2, Itgb3, Itgb3bp, Itgb5, Itgb7, Itprid2, Itsn1, Ivns1abp, Iws1, Jade1, Jak2, Jam2, Jarid2, Jcad, Jdp2, Jmjd1c, Jmjd8, Josd1, Jrk, Jup, Kalrn, Kank1, Kank2, Kansl1, Kat14,
Kat5, Kat6a, Kat6b, Kat7, Katna1, Kbtbd2, Kbtbd3, Kbtbd4, Kcnc4, Kcnj8, Kcnk5, Kcns3, Kctd2, Kctd20, Kctd3, Kctd5, Kctd6, Kdm1a, Kdm2a, Kdm2b, Kdm3a, Kdm3b, Kdm5a, Kdm5b, Kdm5c,
Kdm6a, Kdm7a, Kdm8, Kdr, Keap1, Khdrbs1, Khdrbs3, Khnyn, Khsrp, Kiaa0040, Kiaa0232, Kiaa0319l, Kiaa1671, Kiaa1958, Kidins220, Kif13a, Kif16b, Kif1a, Kin, Kitlg, Kiz, Klc4, Klf10, Klf11, Klf13,
Klf15, Klf2, Klf4, Klf7, Klf9, Klhdc2, Klhl18, Klhl21, Klhl22, Klhl24, Klhl25, Klhl42, Klhl9, Klrd1, Klrg1, Klrk1, Kmt2c, Kmt2e, Kmt5a, Kmt5b, Knstrn, Kntc1, Kpna3, Kpna6, Kpnb1,
Kras, Krr1, Krt18, Krt79, Kti12, L3mbtl3, Lactb2, Lad1, Lama2, Lamb1, Large1, Larp1, Larp4b, Larp7, Lasp1, Lat, Lats1, Lcmt2, Lcp1, Ldlr, Ldlrad4, Lemd3, Leng1, Leo1, Lepr,
Lgals3, Lgals3bp, Lgals8, Lgr4, Lhfpl2, Lifr, Lig3, Lig4, LILRA3, LILRB4A, Lima1, Limk2, Lims2, Lin37, Lin52, Lin54, Lin7a, Lipe, Llgl2, Lmbr1, Lmcd1, Lmna, Lmnb1, Lmo4, Lmo7,
Lmtk2, Lnx2, LOC100366216, LOC100909729, LOC100909928, LOC100910286, LOC100910424, LOC100910427, LOC100910650, LOC100910973, LOC100911221, LOC100911719, LOC100911806, LOC100911914, LOC100912093, LOC100912151, LOC100912167, LOC100912305, LOC100912606, LOC100912622, LOC102546420, LOC102546432, LOC102546572, LOC102546766, LOC102546784,
LOC102547113, LOC102547155, LOC102547242, LOC102550246, LOC102550606, LOC102550781, LOC102550999, LOC102552773, LOC102554026, LOC102554253, LOC102554570, LOC102554740, LOC102555400, LOC120102855, LOC685590, Lonp2, Lpcat3, Lpin1, Lpin2, Lpl, Lratd2, Lrba, Lrg1, Lrif1, Lrig1,
Lrig3, Lrp10, Lrp12, Lrp2, Lrp3, Lrp6, Lrpap1, Lrrc20, Lrrc32, Lrrc41, Lrrc42, Lrrc47, Lrrc4c, Lrrc8c, Lrrc8d, Lrrfip1, Lrrn2, Lsg1, Lsm10, Lsm4, Lsp1, Lst1, Ltbp1, Ltbp4, Ltn1,
Ltv1, Luc7l1, Lurap1l, Ly6e, Lyar, Lypd8l1, Lyplal1, Lyrm2, Lysmd2, Lysmd3, Lysmd4, Lyst, Lyz2, Lzic, Mab21l3, Mab21l4, Macir, Mad1l1, Mad2l1, Mad2l1bp, Maf1, Mafb, Mafg, Magi3, Magohb,
Malsu1, Maml1, Man1a2, Manf, Map1b, Map1lc3a, Map1s, Map3k11, Map3k4, Map3k6, Map3k8, Map4k1, Map4k3, Map4k4, Map4k5, Map7, Mapk14, Mapkapk2, Marcks, Mark3, Mars1, Mast4, Mat1a, Mat2b, Mavs,
Mb21d2, Mbd6, Mbip, Mblac1, Mcam, MCHM2, Mcl1, Mcm10, Mcm3ap, Mcoln2, Mcts2, Mcu, Mcub, Mdfic, Mdh1, Mdm2, Mdm4, Mdp1, Me1, Mecom, Med1, Med12, Med13, Med17, Med21,
Med31, Med4, Med6, Med7, Mef2a, Mef2d, Meis1, MEMO1P1, Men1, Mesd, Metap1, Mettl15, Mettl16, Mettl18, Mettl26, Mettl5, Mettl6, Mettl8, Mex3a, Mex3b, Mex3c, Mfsd11, Mfsd12, Mfsd2a, Mfsd6,
Mga, Mgat1, Mgat2, Mgat4b, Mgll, Mgme1, Mia3, Miat, Micall1, Micall2, Mid1ip1, Mid2, Mief1, Mier3, Mims1, Mindy1, Mindy3, MINUTE, Mios, Miox, Mir1199, Mkks, Mknk2, Mkrn1, Mlh3,
Mllt10, Mlxipl, Mmgt1, Mmp15, Mmp2, Mmp24, Mmp9, Mnat1, Mob3a, MOBQ2, MOBQ4, Mocos, Mocs2, Mogs, Mon1b, Mpdz, Mpeg1, Mpg, Mphosph10, Mphosph8, Mplkip, Mpp3, Mri1, Mrm2, Mro
